# PGS1

Organism: Homo sapiens
Source: CM4AI KOLF21J CRISPRi Gene Perturbation Atlas, Harmonizome

Up-regulated genes (254):
ACAT1, ACOT1, ADRA1A, ADTRP, AKAP14, AKR1B10, AKR1D1, ALDH1A3, ALX1, ANGPTL5, ANKRD31, APLNR, APOBEC1, ARGFX, ARHGAP36, ARMH1, ARR3, ARRDC2, ASCL5, ASMT, ATP5PO, B3GALT4, BMP8A, BNC1, BPIFC,
C11orf87, C1QL3, C1QTNF1, CATIP, CATSPERZ, CCDC166, CCDC74B, CCK, CCNP, CD160, CD96, CEBPD, CENPT, CEP126, CETP, CFAP47, CFHR4, CHRM4, CHTF8, CITED1, CLEC4G, CLMB, CLVS2, CNIH4, COL25A1,
CORO6, COX5A, COX6A2, CPHXL, CTSE, CTSK, CX3CL1, CXCL1, DCT, DDOST, DOC2B, DPPA3, DRD4, DRP2, DSCAM, DUSP2, EFCAB12, EIF2S3, EIF4A1, EIF4ENIF1, ELK1, EPB42, EQTN, ERFL, ESR1,
FAAH, FABP12, FAM222A, FANCI, FAU, FGF18, FGF4, FGF8, FGGY, FLACC1, FNDC7, FOSL2, FRMD5, FTCD, FTH1, FXYD2, GABRA1, GABRR1, GARIN5A, GARIN6, GCM2, GDNF, GFER, GGN, GLRA1,
GLYR1, GOLGA6A, GP1BB, GPM6A, GPRASP3, GRIN3A, GSDME, GSTZ1, GTF2H4, HAMP, HES4, HMX3, HNRNPA2B1, HSD11B1, HSPA1L, HTR6, IFT70B, INSM1, ITIH5, ITK, JAG2, JAM2, KCNA2, KHDC1, KHDC3L,
KIRREL2, LCP2, LHX1, LOC124902694, LOC124904542, LRRC38, LRRC71, LYG2, MAP1LC3C, MAP3K6, MAPKBP1, MBLAC1, MCHR1, MMD2, MRAS, MRPL23, MS4A14, MTMR11, NAA30, NACA2, NDUFB3, NDUFB8, NELL1, NEUROD4, NFKB1,
NLRP6, NOS2, NPBWR1, NPC1L1, NPM1, NRROS, NUDCD2, NYAP1, OAF, OCM, OR13A1, OR13H1, OR14J1, OR2AG1, PAICS, PAM, PAX6, PCDH12, PCDH7, PDE6C, PGAP6, PIGZ, PLEKHD1, PNLIPRP2, PON1,
POTEJ, POU3F2, PPP1R3B, PRB3, RAB9B, RAD51AP2, RASAL1, RASSF10, RFX4, RLN3, RPL10, RPL13, RPL13A, RPL21, RPL30, RPL37, RPL6, RPS14, RPS27A, RRAD, RSL24D1, RUVBL2, S100A5, SAYSD1, SCN3B,
SCN7A, SELENOS, SGTB, SH2D6, SHISA7, SLC25A40, SLC28A3, SLC2A5, SLC37A2, SLC3A2, SLC5A11, SMIM31, SNAI1, SNRNP35, SNX2, SOX10, SOX7, SPDEF, SPEF2, SPR, SRI, SST, STARD6, STK38, SUMO4,
SYT5, TALDO1, TBC1D3B, TGM2, TKT, TMEM129, TMEM14C, TMEM171, TMEM190, TMEM213, TMEM272, TMEM31, TNIP3, TPD52L1, TPT1, TYROBP, UPK3BL2, USH2A, VCX3A, WBP2NL, XKRX, YIPF7, ZHX1, ZNF324, ZNF404,
ZNF501, ZNF785, ZNF804B, ZNHIT6
